Organism: Homo sapiens
Source: Enrichr library RNA-Seq Disease Gene and Drug Signatures from GEO
Set type: genes differentially expressed between conditions of a GEO RNA-seq study
Resource: http://www.ncbi.nlm.nih.gov/geo/

Up-regulated or higher (497):
PDHA1, SERPINE1, PPP2R5A, ASPN, FRY, AZGP1, KCNB1, HSPB8, MAPT, G0S2, ACADL, PLCG2, ZNF804A, GPC6, RP11-468E2, SMIM11, SLC5A3, EDIL3, SDC2, COL27A1, SLC12A2, IGFBP2, SLC16A7, TMEM97, TRIM16L,
ME1, NSMF, MTATP6P1, FAT1, CDK6, B4GALT6, OLFM2, PPIF, RAMP1, SMPDL3A, COL8A2, PECR, APBA1, PTGIS, TES, ELN, TPM1, CSRP1, ARHGEF16, TIPARP, BPHL, AC007325, PRR15, PDE3B, ACAT2,
MT-ND4L, RAP1GAP2, MAP6, GPC4, SGPL1, SDC1, FOXN3, SESN3, IRS2, GAB2, KIAA0408, KCNMA1, ACTG2, MCTP1, PTPRM, FKBP5, EPHX1, VKORC1L1, LDHD, SOX13, COXFA4, LAMC2, GPD1, RETSAT, IGFBP7,
RAMP2, ERCC6, DGAT2, ABHD2, VILL, NALCN, SERTAD4, COL4A5, CRABP2, PRKAR2B, KLHL29, SLC2A12, RCAN2, FBLN5, EIF4E3, PPTC7, STARD7, MXRA5, RAB3B, NTN4, MEGF6, CABLES1, RBP4, PARVB, BMF,
MN1, EDNRA, CRYZ, MMP17, ENDOD1, SMN2, MDGA1, CALM2, MYEF2, TSPAN18, MRAP, LIPE, DSEL, COL18A1, ECHDC1, LMCD1, TMT1A, ABLIM3, JAG1, PLEKHH1, PMEPA1, ACACA, FARP1, FHOD3, ABI3BP,
TLL1, SNTA1, ATP9A, PHGDH, ELOVL5, TINAGL1, CLDN1, MRC2, CEBPA, KCNK12, DDAH1, CFL2, HSPB7, ALDH4A1, STK32B, TPM2, MAMDC2, COL4A6, TAGLN, LIMS2, GALNT5, NPTX1, FAM107B, PBX1, KCNIP2,
ATP1B1, ADGRA2, FLRT2, ITGB3, LMOD1, RAB23, ELOVL6, BHLHE41, NHERF2, CNN1, KLB, MICAL2, COL8A1, SLC2A1, CREB3L2, SLC4A4, MID1IP1, DKK3, FLNC, PPME1, PCDH7, FP325317, KIAA0930, PRDX4, PPM1H,
APCDD1, RGCC, DUSP6, ITGBL1, MYLK, NOTCH3, ROR1, MAOA, INHBA, PEBP1, MTND2P28, SPX, ABCB10, CGNL1, ACSS2, NCOA3, UGP2, ASAP2, SRPX2, SDC3, OLFML3, OGFRL1, COL3A1, TMEM130, PDLIM2,
MASP1, CILP, CTDSPL, FOXC2, AK5, AL513122, KIAA0040, DOCK9, COBLL1, B3GALT2, SLIT2, DMD, CIDEA, SIPA1L1, LPL, ACTA2, HACD2, ITGA8, STK38L, CYFIP2, CDH2, PPM1L, SLC29A1, GIPR, GFRA1,
AKAP1, ATP10A, MRO, RARRES2, KCNJ6, TUB, PPP1R3B, CDKN2B, TM7SF2, ANO3, TBC1D12, ADAM19, MYO10, SPARC, GUCY1B1, PFN2, PFKFB3, RASSF3, TSC22D3, LETM1, PISD, MYO1B, MDH1, UCP1, PRRT4,
GNA14, OXTR, ARHGEF37, CDKN2C, LTBP1, C14orf180, MT-ND6, IDH1, MT-ND1, THRSP, APOC1, FAR2, COL16A1, PTN, FABP4, MFAP2, CYB5A, ITPRID2, ITGA9, SKI, GPR158, SYTL4, TIMP3, CASQ2, ST7,
STBD1, CORO1C, IGFBP5, COL5A3, RP11-644F5, IGFBP3, SLC22A3, GLIPR1, EPHB3, RBM24, SLC29A4, TRIB3, LGMN, BLVRB, CNTN5, GLI1, LRRN3, ITGA1, ARSJ, TGFBI, ETNK2, TNMD, RNF125, MYH10, PPP1R1B,
TBC1D1, ZBED3, ALPK3, YWHAZ, KLHL31, CLSTN2, C14orf132, DSC3, FAM47E-STBD1, NPR3, GPAM, GAB1, OGN, CYGB, HMGA1, CAVIN2, MT-ND2, TMEM164, SMS, TRARG1, SCUBE3, ISLR, ACTN4, ZBTB4, LASP1,
CARMIL1, FABP7, PHACTR2, RDH5, ANGPTL7, ME2, NTRK3, BCL2L1, MTND4P12, KCNAB1, ALDH2, RASSF2, CHST7, TKT, NECTIN3, NREP, YBX2, ACER3, DPT, PLOD1, SYNPO2, DACT1, PC, ATP1A2, MGLL,
FRAS1, PLCH1, CD24, SLC8A1, PCDHA12, LINGO1, MRAS, ADAMTS7, LURAP1L, PKP4, MYL9, TGFB2, ZNF706, KIAA1755, CAP2, FHL1, SLC2A4, FAT3, JPH2, APOO, SAMD4A, ACLY, AHRR, PPP1R14A, HPGD,
NTN1, MACF1, SERPINB6, P4HA2, SPARCL1, MAMLD1, DHRS11, MGP, UCP2, INKA2, AC010970, TMEFF2, FN1, SLC29A2, SLC26A2, PPP1R12B, PCSK7, LUM, FAM43A, POSTN, PRELP, TMEM119, AGAP3, CELF2, ARRB1,
HSPG2, MYH14, ITGB5, ADAMTS12, WNT5A, DCLK2, HIPK2, PLXDC2, SLC4A11, ACACB, NRXN3, TRIM16, MET, CRLF1, RASSF4, PRXL2A, PRSS35, MT-ND5, GNAS, PANK1, KAZALD1, TMEM120B, JAM2, LRSAM1, BST1,
COL4A2, RIMS1, PLEKHG3, SIK1, UCHL1, ALDH1L1, SULT1E1, MT-ND4, TCN2, TSKU, ANK3, C11orf87, VASN, SORT1, GBE1, DNASE1L1, CAV2, AP3B2, COL4A1, TNS1, SLC22A23, ADAMTS15, ADSS1, TCEAL4, FLRT3,
CYP17A1, LCNL1, SORBS2, TSPAN13, ZNF704, PDE8B, MATN2, CCDC81, LGALS12, SLC25A1, WNT5B, SGK2, CH507-42P11, ATP13A2, ZFAT, OMD, MFAP5, P2RY12, DTD2, PCDH10, DKK2, PARM1, SNN, PRSS12, SERINC5,
CSRP2, YPEL2, LOXL3, MPRIP, MPST, VLDLR, CORIN, NTM, FASN, KLHDC8B, TFPI2, TF, DHFR, EPHA7, ATL2, ITGA11, FGF14, F3, HES4, CAMK2N1, RNF150, THSD4

Down-regulated or lower (496):
MYO18A, PRRX1, RACK1, MYOF, ACTN1, SERINC1, TUBB, RPS17, FRZB, PTPRF, HNRNPA1, RRBP1, YWHAB, RPL27A, ATN1, MYO1C, DPYSL2, DDR2, MYH9, ACTR2, TIMP1, EMC10, HSPA5, PRRC2B, TIMP2,
MVD, CLEC3B, ZFAND5, MSN, RPS8, CLTC, SLC25A6, ARF4, TRIM22, RPL17, THBS2, CTSA, YBX1, CLU, G6PD, PRDX6, ARHGAP29, FOSL2, TMSB10, PRKCSH, RCN1, HNRNPK, RPL13, RPL11, ACADVL,
TRAM2, TGFBR2, HNRNPU, RPL23, BZW1, FDPS, COL11A1, ADIPOQ, MGST1, EMILIN1, PPIA, DDX17, MME, LY6E, ATP5F1A, DEPP1, APOE, ERRFI1, POLR2L, C4B, HLA-C, TP53I11, TM4SF1, PRDX2, EFEMP1,
PLIN3, RPL29, PTTG1IP, HNRNPA2B1, IL1R1, CST3, CHI3L1, SFRP1, FTL, MT-CO3, UBB, CNN2, SPTAN1, PPL, ARPC2, RPL18A, ARHGDIA, SLC38A10, MAP4, CD82, ARF1, LDHA, APMAP, CANX, PAPPA,
ITGB1, EXTL3, RPS11, PCOLCE2, ITM2B, ADCY3, CLIC4, PLOD2, P4HB, AOC3, LTBP2, B4GALT5, EHD2, PRKAR1A, IFITM3, CFD, RPSA, SHISA5, LIMA1, CYB5R3, TMSB4X, HLA-A, CD63, CTDSP2, MYL6,
GPX1, IFITM2, SDC4, LAMA4, ADAMTS2, ATP5F1B, CD248, NNMT, PLPP3, ATP2A2, ANXA2, S100A11, PLTP, SERPING1, SERPINH1, C1orf198, VCP, CAVIN1, PLS3, TSPO, ZYX, NID2, H3-3B, CTNNB1, SREBF1,
AHNAK, RPL4, ZCCHC24, TUBA1B, VMP1, RPL13A, CSDE1, CNN3, DLAT, LAMB1, S100A6, IDH2, PGRMC1, TMBIM6, FZD4, CXCL12, AP2M1, ADH5, DBI, PIEZO1, DHCR24, ADAMTSL4, SHC1, HSPA1B, HNRNPC,
GASK1B, C1S, HADHB, MVP, TPI1, MAGED1, AMOTL2, RPL3, ICAM1, CNOT12, PLEC, MYADM, AKR1C1, PDXK, C1QTNF1, OSMR, CSF1, EIF4G2, IGF2, TPT1, MT-CO2, SPOCK1, RPL10, HP, VIM,
KDELR2, DDOST, RAD23B, RPL41, SKP1, BNIP3L, DDX5, GANAB, C7, LOX, PHLDB2, TAGLN2, CHRDL1, GTF2I, PCDHGC3, CCDC69, PIK3R1, FADS2, PTGDS, SCARA3, IGF2R, SEC61A1, RPL32, COL5A1, ALDH9A1,
CLIC1, RHOA, BTG1, POR, FADS1, SLC38A2, STOM, IL6ST, CHD4, TPM4, CALU, TTYH3, PRSS23, CARHSP1, CCN2, CD36, DAB2, MEST, SERF2, CIDEC, CDO1, NFIX, HLA-B, STAT3, CD99,
ITGA3, WDR1, SAMHD1, LRP10, RPL7, ADH1B, PCDH18, PCBP2, RFTN1, GRN, STAT1, ECH1, GALNT2, PKM, NRCAM, SLC1A5, EPAS1, GRINA, SURF4, CDV3, CHI3L2, C6, RPS4X, NUCB1, ANXA5,
RPS6, EEF1A1, ADAR, EMP1, PLD3, FMO2, PSAP, HK2, PLIN4, ALPL, LDLR, ARHGEF17, MCL1, ST6GALNAC6, PALLD, PPIB, STT3B, SEMA3G, RPL15, AEBP1, CDC42EP4, CFL1, CDH11, KPNB1, HIF1A,
PCOLCE, HDLBP, ITIH5, STAT2, RPL8, CDKN1A, CALD1, KIRREL1, LGALS3BP, CYP1B1, MT-CYB, ACTG1, RPS2, PABPC1, PAM, IL13RA1, TNC, TNS3, COL6A1, CEMIP2, ANXA6, NIBAN2, RPL30, HTRA1, FBN1,
LTBP4, RTN4, TMBIM1, PLXND1, HADHA, PLBD2, VGLL3, RPL7A, ATP1A1, SERPINA3, ACTB, BMP1, MMP14, B2M, ARPC1B, STAT6, ASPH, COL12A1, CTSB, RPS3A, MAN1C1, CD44, C1R, MT-CO1, RPL31,
COL6A3, RPL19, ACSL1, HSPA8, TLN1, THBS1, AP2A1, EIF4A2, CAPRIN1, TUBB6, SERPINF1, PFN1, COL15A1, LDHB, PGAM1, AKR1C3, ARL6IP5, SVEP1, PTPRG, RPLP2, RPL10A, SDCBP, H3-3A, APLP2, CALR,
GNAI2, SRRM2, PCDHGB6, GPX3, HLA-E, EEF2, LAPTM4A, ANXA11, TAPBP, PNPLA2, ANXA1, LEPROT, RPS3, GAPDH, RPS27, C3, ANGPTL2, NR2F2, PTMA, CYBRD1, ASS1, SOS1, H6PD, LBP, CCND1,
ENO1, SLC25A3, TXNIP, ACO1, ALDOA, SLC39A7, PXDN, RPS18, INSIG1, GAS6, BSG, FTH1, CNP, WLS, GLUL, CTTN, CYB561A3, RPL37, GPC1, COL6A2, SH3PXD2A, PPP2R1A, NUCLEOLIN, RHOBTB3, PLXNB2,
LAMC1, EIF4G1, RPLP1, PTX3, RPL12, OS9, CTSD, APP, YWHAE, SH3BP2, IGFBP4, AOX1, UBA1, OAZ1, NPM1, ADM, AQP1, NOTCH2, EEF1G, GPI, PGK1, MPZL1, TFRC, SRPX, FBLN2,
MTRNR2L12, LRP1, RPL6, MFAP4, PML, LPIN1, RPS19, COL1A1, HSP90B1, RPS24, TRAM1, C4A, CCDC80, YBX3, PLAU, DDB1, PDE4DIP, TBC1D16, FBLN1, RPLP0, NABP1, FADS3, ENG, NUCKS1, HSP90AB1,
RPL28, RPS12, CLMP, ADAM9, FSTL1, GNS, GJA1, SEMA3C, HSP90AA1, FBLIM1, TNFRSF1A, MMP2, EIF4A1, SOD2, RPL5, CADM3, VCL, H2AC6, CD151, LMNA, UBC

Set: JAK3i (CP-690550) iPSC-WA 2uM-7d GSE57896
Study: GSE57896
